Organism: Homo sapiens
Source: Harmonizome dataset Tahoe Therapeutics Tahoe 100M Perturbation Atlas
Set type: drug perturbation
Association: gene-drug perturbation associations by differential expression of gene following drug perturbation
Measurement: gene expression by RNA-seq

Increased expression (100):
- MYH9 (myosin heavy chain 9)
- FLNB (filamin B)
- CLU (clusterin)
- KRT17 (keratin 17)
- CUL4B (cullin 4B)
- LMNA (lamin A/C)
- FOXO1 (forkhead box O1)
- BCL2L1 (BCL2 like 1)
- MSN (moesin)
- CEMIP (cell migration inducing hyaluronidase 1)
- PHLDB2 (pleckstrin homology like domain family B member 2)
- TMSB4X (thymosin beta 4 X-linked)
- PLEC (plectin)
- ARL6IP1 (ARL6 interacting reticulophagy regulator 1)
- GPRC5A (G protein-coupled receptor class C group 5 member A)
- ITGA6 (integrin subunit alpha 6)
- AHNAK (AHNAK nucleoprotein)
- NAMPT (nicotinamide phosphoribosyltransferase)
- CTNND1 (catenin delta 1)
- OGA (O-GlcNAcase)
- EZR (ezrin)
- STC1 (stanniocalcin 1)
- NCOA3 (nuclear receptor coactivator 3)
- FN1 (fibronectin 1)
- ITGA2 (integrin subunit alpha 2)
- ANLN (anillin, actin binding protein)
- MINDY2 (MINDY lysine 48 deubiquitinase 2)
- TOP2A (DNA topoisomerase II alpha)
- KDM3A (lysine demethylase 3A)
- HSP90AB1 (heat shock protein 90 alpha family class B member 1)
- ANKRD33B (ankyrin repeat domain 33B)
- ENO1 (enolase 1)
- ALDH3A1 (aldehyde dehydrogenase 3 family member A1)
- PGK1 (phosphoglycerate kinase 1)
- YWHAZ (tyrosine 3-monooxygenase/tryptophan 5-monooxygenase activation protein zeta)
- TRIO (trio Rho guanine nucleotide exchange factor)
- SLC45A4 (solute carrier family 45 member 4)
- RPL3 (ribosomal protein L3)
- EMP1 (epithelial membrane protein 1)
- PJA2 (praja ring finger ubiquitin ligase 2)
- H1-0 (H1.0 linker histone)
- EPHA2 (EPH receptor A2)
- CPNE1 (copine 1)
- CALR (calreticulin)
- VCL (vinculin)
- PRELID2 (PRELI domain containing 2)
- PPFIBP1 (PPFIB scaffold protein 1)
- YBX3 (Y-box binding protein 3)
- COPB1 (coat protein complex I subunit beta 1)
- NRG1 (neuregulin 1)
- SMAD3 (SMAD family member 3)
- DHRS3 (dehydrogenase/reductase 3)
- CAVIN1 (caveolae associated protein 1)
- ARHGAP29 (Rho GTPase activating protein 29)
- NAB1 (NGFI-A binding protein 1)
- PTPN13 (protein tyrosine phosphatase non-receptor type 13)
- LNPEP (leucyl and cystinyl aminopeptidase)
- NDE1 (nudE neurodevelopment protein 1)
- TNFRSF10D (TNF receptor superfamily member 10d)
- GOLGA4 (golgin A4)
- CAPRIN2 (caprin family member 2)
- RNF19B (ring finger protein 19B)
- SEC31A (SEC31 homolog A, COPII component)
- SEPTIN9 (septin 9)
- SERINC3 (serine incorporator 3)
- KRT6A (keratin 6A)
- LIMA1 (LIM domain and actin binding 1)
- GOLGA2 (golgin A2)
- POLR2A (RNA polymerase II subunit A)
- SF3B2 (splicing factor 3b subunit 2)
- SMG1 (SMG1 nonsense mediated mRNA decay associated PI3K related kinase)
- ITGB1 (integrin subunit beta 1)
- TNIP1 (TNFAIP3 interacting protein 1)
- FLNA (filamin A)
- EIF1 (eukaryotic translation initiation factor 1)
- TPM3 (tropomyosin 3)
- KTN1 (kinectin 1)
- TPX2 (TPX2 microtubule nucleation factor)
- SDC4 (syndecan 4)
- HYCC2 (hyccin PI4KA lipid kinase complex subunit 2)
- EFHD2 (EF-hand domain family member D2)
- UACA (uveal autoantigen with coiled-coil domains and ankyrin repeats)
- WASF2 (WASP family member 2)
- COPA (coat protein complex I subunit alpha)
- RIOK3 (RIO kinase 3)
- DOCK5 (dedicator of cytokinesis 5)
- TMF1 (TATA element modulatory factor 1)
- PDLIM1 (PDZ and LIM domain 1)
- NCEH1 (neutral cholesterol ester hydrolase 1)
- LUZP1 (leucine zipper protein 1)
- ACBD3 (acyl-CoA binding domain containing 3)
- KLF7 (KLF transcription factor 7)
- BNIP3L (BCL2 interacting protein 3 like)
- BIRC2 (baculoviral IAP repeat containing 2)
- ARRDC3 (arrestin domain containing 3)
- PLK2 (polo like kinase 2)
- RAB6A (RAB6A, member RAS oncogene family)
- LAMC1 (laminin subunit gamma 1)
- BZW2 (basic leucine zipper and W2 domains 2)
- EHBP1L1 (EH domain binding protein 1 like 1)

Decreased expression (100):
TIMP3 IL1RAPL1 MTSS1 SLC35F3 KCNMA1 CD55 NDRG1 ALCAM PDE4D DPYD PODXL HIVEP3 GRB10 ABI3BP ANO1 FTH1 HSPG2 HMGA2 SULF2 RAI14 GBE1 HSP90AA1 RPS6 PDLIM5 PLS3
GAPDH MEF2A RASAL2 TPT1 RPS8 LMO7 CDK6 PSD3 PTK2 HERC4 PALM2AKAP2 RIGI RAD51B ADAMTS6 RNF217 RABGAP1L NAV2 ZSWIM6 POTEF EFNA5 IFI44L INTS6 IFIT2 FUT8 CDH11
HMGA1 DDX17 CALB1 ANKRD11 RPL37 ZC3HAV1 HLA-B MBOAT2 EGFR LAMA5 ASAP1 ABLIM3 THSD4 RPL35A RAB7A WARS1 IMMP2L AKAP13 CSMD2 INPP4B TNS3 GNB1 SAMD9 CUX1 F3
RPS24 RPL34 SEMA5A RPL37A FRMD6 PPDPF BRIP1 MT1E RPL39 LDHA SPINK5 LRP1B FRMD4B RPS25 RPS13 RPLP1 RPL9 IGF2 MT2A EIF4G3 LAMC2 FTL VEGFA EXOC4 RPL30

Set: Uridine_Hs 766T
Uridine perturbation in Hs 766T cell line (Tahoe Therapeutics)
